Compound: gliquidone
Species: Homo sapiens
Database: DSigDB
Evidence: expression signature from Connectivity Map microarrays

Down in HL60 cells (1):
LINC00273

Up in HL60 cells (1):
- THBS1 (thrombospondin 1)

Down in PC3 cells (1):
CCN2

Up in PC3 cells (5):
ANGPTL4 FABP4 IL1B LPIN1 PLIN2
